Gene set: isopropamide iodide-3461
Species: Homo sapiens
Database: Enrichr library Old CMAP
Set type: genes differentially expressed after treatment with a drug or compound
Resource: http://www.broadinstitute.org/cmap/

Up-regulated or higher (100):
SNCA, IL1RN, NEURL1, IL2, ZHX3, COL4A1, OGG1, THAP9, TMEM242, LOC171220, LHX6, LAMP3, MTRF1L, SRCAP, MIA3, ALPK1, TGM2, PTPN14, AMT, TMEM63A, TCF7L2, ATP6V0A1, RAD52, PICK1, SH2B1,
SEMA6A, FSCN1, PCDHA9, TAPBP, MELTF, ENTPD4, SVEP1, NCAPH2, H1-3, AKAP8L, VPS13B, EGR1, PSMD11, OR10J1, AKR1B1, ATP2B4, ODAD2, MAPK7, MAP4, LAMB4, TOX, LINC00339, WDR62, STRA6, EPS8L1,
ZBTB22, PRKAR1B, ZMIZ2, ITGB5, COPZ2, MTARC2, TNFSF9, A1CF, WSB1, STEAP4, CLCF1, JADE2, GFER, PLEKHA2, PDAP1, GPATCH4, HMGXB3, YIPF2, PPM1F, NEDD9, USB1, CEP250, CLN8, SMARCA4, TTC9,
FRS2, MED16, FAM186A, TSSK2, XIAP, NR4A1, NBL1, KCNG1, SLC1A4, CXCR2, RXRB, MYOF, ZDHHC14, PPFIBP2, SLC30A3, SUPT20H, LILRB3, CD58, IFNA14, ARSB, SLC35E2A, HAP1, ACVR1B, CHRNA9, RAD51

Down-regulated or lower (100):
DDIT3 BAP1 RAD54L ERCC4 MAD1L1 TUBA3C CTC1 TPT1P8 TUBG2 MAGEF1 LRFN4 PRPH GTF3C5 NMU CEP290 CLASRP INPP5E PLD3 LOC728855 CERK CRY2 PLPPR2 ZNF816 MORC3 FANCC
TMA16 ATAD5 F3 GID4 TSPYL2 NUS1P3 CLSPN LZTS3 DDX6 SPECC1L RPS6KA1 USP6NL LZTFL1 LOC100170939 GPATCH3 CTDP1 H3C2 IRF2 PALS2 ARL15 MICU1 SEMA4A CAPN15 CBX4 MFSD11
PUS7L MIA2 WDR76 DCAF10 SLC25A21 PPP1R13L SKA1 S100A4 NRGN MEIS1 ZNF669 CDK20 SYCP2 SSNA1 CORT TET3 NIPAL2 MAB21L4 MUL1 RPRM MTRF1 IL15RA ANKRD40 PGPEP1 SLC16A2
NR1H3 CNTRL LRP6 DRC4 BAGE PLA2G3 SPATA2L THRAP3 PARP12 RAB30 MACO1 H2BC4 SGTA SIRT6 TPRA1 HMG20A TPCN1 RBM42 MARCHF2 LOC257152 ZCWPW1 ZNF324 CHAC1 CENPC CNKSR1
